Set: Sap chibrp following ms proteins, PMC4783471 (Table1)
Species: Homo sapiens
Database: Enrichr library Table Mining of CRISPR Studies
Study: PMC4783471
Set type: hits from tables of published CRISPR screens

Genes (39):
ACACA, ACACB, ACTB, AGO2, AGO3, ALDOA, ANXA2, ANXA2P2, CTR9, DHX9, EEF1A1, EIF4A1, FLG2, FLNA, HNRNPA2B1, HNRNPH1, HNRNPM, HSP90AA1, HSPA8, ILF3, NPM1, OSBPL1A, PABPC1, PCBP2, PGK1,
PIGR, PKM, PLEC, RPL7, RPS2, RPSA, SFPQ, STATH, STAU1, TUBA1B, TUBB, TUBB4A, UBB, VCL
